Set: AA-19-EX72_1uM
Species: Homo sapiens
Database: Harmonizome dataset NIBR DRUG-seq U2OS MoA Box Gene Expression Profiles
Description: Dose=1uM, (Z)-3,5-Diamino-6-chloro-N-((R)-4-(3-(4-((S)-2,3-dihydroxypropoxy)phenyl)propyl)imidazolidin-2-ylidene)pyrazine-2-carboxamide targeting SCNN1A (Novartis, 59334199)
Link: https://pubchem.ncbi.nlm.nih.gov/compound/59334199
Set type: drug perturbation
Association: gene-drug perturbation associations by differential expression of gene following drug perturbation
Measurement: gene expression by RNA-seq

Increased expression (13):
FKBP1A, SERP1, TGM2, PPDPF, TIMP1, CCT7, VAPA, RRP9, PMEPA1, PFN1, HMGA1, CIB1, TPM2

Decreased expression (10):
- FKBP1B (FKBP prolyl isomerase 1B)
- PGM1 (phosphoglucomutase 1)
- TMEM98 (transmembrane protein 98)
- IPO11 (importin 11)
- CBX3 (chromobox 3)
- SRD5A1 (steroid 5 alpha-reductase 1)
- CAND1 (cullin associated and neddylation dissociated 1)
- STX3 (syntaxin 3)
- PDCD6IP (programmed cell death 6 interacting protein)
- MAB21L4 (mab-21 like 4)
